Organism: Homo sapiens
Source: Enrichr library LINCS L1000 Chem Pert
Set type: genes differentially expressed after treatment with a drug or compound
Resource: https://clue.io/

Up-regulated or higher (124):
- CASP10 (caspase 10)
- BRCA2 (BRCA2 DNA repair associated)
- CCNL2 (cyclin L2)
- AK2 (adenylate kinase 2)
- RTN3 (reticulon 3)
- MEAK7 (MTOR associated protein MEAK7)
- NR2C2 (nuclear receptor subfamily 2 group C member 2)
- CAPN9 (calpain 9)
- ALDH4A1 (aldehyde dehydrogenase 4 family member A1)
- ETV2 (ETS variant transcription factor 2)
- ITSN2 (intersectin 2)
- ABR (ABR activator of RhoGEF and GTPase)
- RREB1 (ras responsive element binding protein 1)
- RFPL2 (ret finger protein like 2)
- EPAS1 (endothelial PAS domain protein 1)
- COIL (coilin)
- CDS2 (CDP-diacylglycerol synthase 2)
- TBC1D1 (TBC1 domain family member 1)
- EFCAB11 (EF-hand calcium binding domain 11)
- DDB2 (damage specific DNA binding protein 2)
- APOC4 (apolipoprotein C4)
- GNAI2 (G protein subunit alpha i2)
- PROM1 (prominin 1)
- CRYZ (crystallin zeta)
- CALM1 (calmodulin 1)
- WIPI1 (WD repeat domain, phosphoinositide interacting 1)
- AKAP13 (A-kinase anchoring protein 13)
- BTF3P11 (basic transcription factor 3 pseudogene 11)
- CTTN (cortactin)
- EPM2A (EPM2A glucan phosphatase, laforin)
- ADAP1 (ArfGAP with dual PH domains 1)
- GRM1 (glutamate metabotropic receptor 1)
- DCAF11 (DDB1 and CUL4 associated factor 11)
- MICOS10P1 (MICOS10 pseudogene 1)
- WNT7A (Wnt family member 7A)
- ADGRG1 (adhesion G protein-coupled receptor G1)
- H2BC4 (H2B clustered histone 4)
- GNAO1 (G protein subunit alpha o1)
- EPRS1 (glutamyl-prolyl-tRNA synthetase 1)
- KIR3DL1 (killer cell immunoglobulin like receptor, three Ig domains and long cytoplasmic tail 1)
- CYP2E1 (cytochrome P450 family 2 subfamily E member 1)
- NR2F6 (nuclear receptor subfamily 2 group F member 6)
- GNG5 (G protein subunit gamma 5)
- CRBN (cereblon)
- ASH1L (ASH1 like histone lysine methyltransferase)
- OR10J1 (olfactory receptor family 10 subfamily J member 1)
- GOLGA1 (golgin A1)
- TRIM13 (tripartite motif containing 13)
- IL6ST (interleukin 6 cytokine family signal transducer)
- RFX1 (regulatory factor X1)
- SPAG7 (sperm associated antigen 7)
- CA14 (carbonic anhydrase 14)
- DECR2 (2,4-dienoyl-CoA reductase 2)
- RETSAT (retinol saturase)
- EBP (EBP cholestenol delta-isomerase)
- EDA2R (ectodysplasin A2 receptor)
- BLK (BLK proto-oncogene, Src family tyrosine kinase)
- FUBP1 (far upstream element binding protein 1)
- PPP1R14B (protein phosphatase 1 regulatory inhibitor subunit 14B)
- FZD9 (frizzled class receptor 9)
- CCKBR (cholecystokinin B receptor)
- MSX1 (msh homeobox 1)
- WSB2 (WD repeat and SOCS box containing 2)
- FERMT2 (FERM domain containing kindlin 2)
- CRKL (CRK like proto-oncogene, adaptor protein)
- RPL18 (ribosomal protein L18)
- CDH6 (cadherin 6)
- CLN5 (CLN5 lysosomal BMP synthase)
- ITSN1 (intersectin 1)
- CDK2AP1 (cyclin dependent kinase 2 associated protein 1)
- FGF21 (fibroblast growth factor 21)
- PLXNA1 (plexin A1)
- PKLR (pyruvate kinase L/R)
- RGS5 (regulator of G protein signaling 5)
- FAM182B (family with sequence similarity 182 member B)
- PSG3 (pregnancy specific beta-1-glycoprotein 3)
- NR2E1 (nuclear receptor subfamily 2 group E member 1)
- CAPN10 (calpain 10)
- NPAS1 (neuronal PAS domain protein 1)
- GFPT1 (glutamine--fructose-6-phosphate transaminase 1)
- PROS1 (protein S)
- CCNA2 (cyclin A2)
- IGHM (immunoglobulin heavy constant mu)
- ABCC6 (ATP binding cassette subfamily C member 6)
- TM9SF1 (transmembrane 9 superfamily member 1)
- NRTN (neurturin)
- NR4A3 (nuclear receptor subfamily 4 group A member 3)
- EI24 (EI24 autophagy associated transmembrane protein)
- ALDH6A1 (aldehyde dehydrogenase 6 family member A1)
- ALDH1L1 (aldehyde dehydrogenase 1 family member L1)
- IDUA (alpha-L-iduronidase)
- CDC5L (cell division cycle 5 like)
- NRSN2 (neurensin 2)
- CCHCR1 (coiled-coil alpha-helical rod protein 1)
- ADCY9 (adenylate cyclase 9)
- CALCRL (calcitonin receptor like receptor)
- LARP1 (La ribonucleoprotein 1, translational regulator)
- NPHP4 (nephrocystin 4)
- ARHGAP35 (Rho GTPase activating protein 35)
- TCTA (T cell leukemia translocation altered)
- HK1 (hexokinase 1)
- DYNC1LI2 (dynein cytoplasmic 1 light intermediate chain 2)
- KAZALD1 (Kazal type serine peptidase inhibitor domain 1)
- APOE (apolipoprotein E)
- CEP104 (centrosomal protein 104)
- TAX1BP1 (Tax1 binding protein 1)
- ITPKA (inositol-trisphosphate 3-kinase A)
- ZWILCH (zwilch kinetochore protein)
- IFT81 (intraflagellar transport 81)
- CALM3 (calmodulin 3)
- CYP1A2 (cytochrome P450 family 1 subfamily A member 2)
- FLNA (filamin A)
- ASGR2 (asialoglycoprotein receptor 2)
- BRD3OS (BRD3 opposite strand)
- FLT1 (fms related receptor tyrosine kinase 1)
- L1CAM (L1 cell adhesion molecule)
- ODR4 (odr-4 GPCR localization factor homolog)
- CGA (glycoprotein hormones, alpha polypeptide)
- NPY6RP (neuropeptide Y receptor Y6, pseudogene)
- HNF4A (hepatocyte nuclear factor 4 alpha)
- APOD (apolipoprotein D)
- WSB1 (WD repeat and SOCS box containing 1)
- NUDT7 (nudix hydrolase 7)
- RPA1 (replication protein A1)

Down-regulated or lower (101):
ABHD2, ABLIM1, ACTG1, ADCY2, AGFG2, AKR1B1, ALX3, AMACR, ANXA11, APEH, ARF1, ARHGAP25, ASB1, ATP2A3, ATP2B1, ATP4A, ATP5F1C, AURKA, BDH2, BHLHE40, BLCAP, BMP15, BMP7, BPI, BTD,
CA4, CARMIL1, CCDC15, CCL5, CCND2, CCND3, CCNF, CDC40, CEACAM21, CEP83, CEP85, CHI3L2, CHMP1B, CLDN7, COBLL1, CPNE6, CREB1, CSRP2, CTNNA1, CTTN, CYLD, DAXX, DDIT4, DEPDC5, DNAJC22,
DNAL4, DOC2B, DPP6, DR1, DTNB, DYRK1B, EED, EHMT1, EIF6, FAM149B1, FAM153A, FAM215A, FOXO1, FTCD, GAS2, GBP1, GDI2, GFI1B, GFPT2, GGTLC2, GIP, GMIP, GOLGB1, GPX7, GRN,
HCN2, HDAC6, HLA-DRA, HNRNPAB, JAG1, KLHL21, LPGAT1, MRPL19, MVB12B, NIPSNAP1, NOS3, NPC1, PCMT1, PRKACA, RAP2C, RRP8, SH3BP5, SINHCAF, SLC37A4, SMNDC1, STK25, TIMM9, TNIP1, URI1, XPO7,
ZNF821

Gene list: CPC006 HT29 24H-erk inhibitor 11e-0.5
